# Erdafitinib _SK-MEL-2

Organism: Homo sapiens
Source: Harmonizome dataset Tahoe Therapeutics Tahoe 100M Perturbation Atlas
Set type: drug perturbation
Association: gene-drug perturbation associations by differential expression of gene following drug perturbation
Measurement: gene expression by RNA-seq

Erdafitinib perturbation in SK-MEL-2 cell line (Tahoe Therapeutics)

Increased expression (100):
FMN1 HSP90AB1 SFTPA2 HSP90AA1 ENO1 DST HNRNPA2B1 STAT1 PARP14 MYH9 PGK1 LDHA RNF213 IGF1R ANGPTL4 DCBLD2 CTSB HSPA8 IFIT3 EIF4G1 HDAC9 DDX5 HNRNPA1 EEF2 CD44
MACF1 RUNX1 AGAP1 FLNA EIF2AK2 FRMD4A LPP SIPA1L1 SPTBN1 B2M EEF1A1 NPM1 SET TPM3 RPS12 HNRNPU DNAJC5 PFKFB4 MCL1 CENPF CCND1 NAP1L1 NLGN1 SP100 ABTB2
ACTN4 LAMP2 SVIL SAMD9 AMOTL1 ST13 DNAJA1 TRIO RIGI ASAP1 CALM2 GALNT2 RASAL2 WARS1 TMTC2 FBXL17 PTPRG SERPINA3 CXCL8 IFI44L BHLHE40 FBXO32 IFI6 HNRNPH1 NFE2L1
PLEC XRCC6 SRRM2 EIF4G2 WNK1 WWTR1 TRIM44 MDGA2 ZBTB38 ZBTB20 IFIH1 RAD51B ZC3HAV1 PMEL SEPTIN9 CHD4 ASPH GBE1 MYO9A LRRFIP1 ALCAM KPNB1 DTX3L MKI67 CHSY3

Decreased expression (100):
GAPDH SREBF2 VIM PABPC1 FNDC3B GOLGA4 RBPJ FN1 TENM1 MAP1LC3B HSPA5 RPS6 SETD5 MT2A FTL WDR45B SBF2 RNF145 KMT2E ADAM17 POTEF SPARC PPFIA1 MT1X RTN4
DLG1 GARS1 ERO1A KDM5B BBX HELZ CDK19 PTBP2 TBL1XR1 GLS2 ZFAND3 AKT3 VDAC1 NPEPPS P4HB BRWD3 RBM39 UBA6 SRP54 WSB1 CLEC2D MIS18BP1 MSN COPA THOC2
WAC PTPN12 SEC24A DOCK7 CCNL1 NKTR ACBD3 CLIP4 COG5 PNISR HSP90B1 ITGB5 AKAP10 FXR1 ATP11B NOTCH2 NBAS FHIP1A IL1RAP ARF4 TFDP2 CPEB2 PUM2 TMEM87A LITAF
FAM13B PPP2R2A SRPK2 TFG NGLY1 RHEB UBE2D3 YTHDC1 ELF2 ATP2C1 TMEM263 FNIP1 TCERG1 UBC PIK3C2A PHLDA1 UBR5 BRWD1 RAB7A SPAG9 EGLN1 VEZT ZNF292 RPS6KC1 SLC25A36
